Organism: Homo sapiens
Source: Enrichr library LINCS L1000 Chem Pert
Set type: genes differentially expressed after treatment with a drug or compound
Resource: https://clue.io/

Up-regulated or higher (46):
C11orf71 KATNA1 EIF1AX MEIS3P1 ECD ADAM10 NCR3 RBM15B IGHM HTR3A CDH3 PPFIBP1 NOTCH1 CBLL1 ADH5 DCAF10 JUN HUS1 PTK2B ASRGL1 SNCA NPHP4 EPB41L1 FZD9 EPAS1
C2CD5 LOXL1 ARID5A EDA MNAT1 CTF1 MTMR7 MT1G TRIM13 EFCAB11 CCL25 DCAF11 NPY RFC2 NAXD LSM14A CYP2J2 COL8A2 PPCDC NBR1 MAP2K2

Down-regulated or lower (29):
- FAM149A (family with sequence similarity 149 member A)
- HLA-DRA (major histocompatibility complex, class II, DR alpha)
- ALDH3B1 (aldehyde dehydrogenase 3 family member B1)
- CD84 (CD84 molecule)
- MTCL1 (microtubule crosslinking factor 1)
- AQP1 (aquaporin 1 (Colton blood group))
- MISP (mitotic spindle positioning)
- HCG4 (HLA complex group 4)
- HDAC6 (histone deacetylase 6)
- SNHG20 (small nucleolar RNA host gene 20)
- RPL23AP7 (ribosomal protein L23a pseudogene 7)
- LDB3 (LIM domain binding 3)
- IMPG1 (interphotoreceptor matrix proteoglycan 1)
- CARMIL1 (capping protein regulator and myosin 1 linker 1)
- CD320 (CD320 molecule)
- DHRS2 (dehydrogenase/reductase 2)
- BHLHE40 (basic helix-loop-helix family member e40)
- F11R (F11 receptor)
- BSPRY (B-box and SPRY domain containing)
- API5 (apoptosis inhibitor 5)
- ZSCAN2 (zinc finger and SCAN domain containing 2)
- HLA-DMA (major histocompatibility complex, class II, DM alpha)
- ARHGAP25 (Rho GTPase activating protein 25)
- SH3BP5 (SH3 domain binding protein 5)
- MELK (maternal embryonic leucine zipper kinase)
- CACNB1 (calcium voltage-gated channel auxiliary subunit beta 1)
- PTPN1 (protein tyrosine phosphatase non-receptor type 1)
- ABHD5 (abhydrolase domain containing 5, lysophosphatidic acid acyltransferase)
- EML3 (EMAP like 3)

Gene list: CPC014 HA1E 6H-BRD-K97764662-10.0
